Gene list: GPHN
Species: Homo sapiens
Database: Harmonizome dataset LINCS L1000 CMAP CRISPR Knockout Consensus Signatures
Description: gephyrin. This gene encodes a neuronal assembly protein that anchors inhibitory neurotransmitter receptors to the postsynaptic cytoskeleton via high affinity binding to a receptor subunit domain and tubulin dimers. In nonneuronal tissues, the encoded protein is also required for molybdenum cofactor biosynthesis. Mutations in this gene may be associated with the neurological condition hyperplexia and also lead to molybdenum cofactor deficiency. Numerous alternatively spliced transcript variants encoding different isoforms have been described; however, the full-length nature of all transcript variants is not currently known. [provided by RefSeq, Jul 2008] (NCBI Entrez Gene Database, 10243)
Link: https://ncbi.nlm.nih.gov/gene/10243
Set type: gene perturbation
Association: gene-gene associations by differential expression of gene A following perturbation of gene B
Measurement: gene expression by L1000 assay

Increased expression (250):
MAP7, TENT5A, BASP1, S100P, DNAJA3, SLC75A1, TARP, TCIM, TACSTD2, FIS1, CTSG, SCGB1D2, TNFSF10, GRB7, RTN2, IRS2, HERPUD1, CHAC1, LTF, IFI27, YTHDF1, S100A9, PILRB, CST7, IDO1,
SCGB2A2, DEFA4, CD36, HSPB8, IKZF1, MICAL2, DEFB4A, MYBPC1, ELANE, LRIG1, ADAMTS5, TJP2, NNMT, AGTR1, IER5, NUDT9, CA2, MUC1, RNASE3, MS4A3, STOM, TNFAIP6, PTGES, GPNMB, CTSW,
GNAS, SAT1, CXCL13, CRISP3, NIBAN1, DAXX, ELF5, UGCG, TNNT1, IDE, TLK2, SLC15A2, GOLGA8A, ARG1, GALNT7, ARL4A, CXCL10, TGM2, PPM1H, FXYD3, GYG1, GSN, TFRC, GPR37, S100A8,
FASN, PLK1, SRGN, SPATS2L, ESRP1, GABRP, RCAN1, MAP1LC3B, ADIRF, PODXL, PPL, CXCL9, GNG11, RFTN1, CFB, TSPAN1, CCL5, CLC, MYLIP, RNASE2, GRIA2, LOX, NAV3, ABCA12, LYPD3,
MFAP3L, SLPI, FKBP11, DUSP10, PCSK6, ATP8B4, ENPP2, CLDN8, MET, SERPINA3, PLPP2, HINT1, TPBG, PPP3CA, H2BC5, CXCL14, CCNA1, DDX11, CXCL11, CYP1B1, PLXND1, QDPR, RNASE1, KRT17, AZU1,
MSLN, RNFT1, IFIT1, LSM5, SLC34A2, SPINT1, GALNT3, SCGB1A1, TCN1, WARS1, SEC14L1, EHF, QSOX1, NOTCH2NLA, NFE2L1, PSAT1, FGF13, TNFAIP2, ZNF512B, TIMM22, P4HB, HLA-DOB, SH3GLB2, RAB21, SCGB2A1,
DEPP1, ZNF652, MXRA7, PIEZO1, B4GALT5, UQCRQ, SEMA6A, IL6, PRG2, CDS1, MYO1B, CRELD2, CASQ2, IFIT3, HLA-DMA, CNTN1, PCMTD2, MARCKS, FAM3C, IFI44L, CHN1, BPI, APOL1, RGS4, KDM5A,
GPRC5A, CLIC5, ARAP2, KRT7, SOX9, COL15A1, SLC6A14, ENTPD1, APOD, TEX2, OXTR, LDB3, PI3, MYH3, ANO10, MARCHF3, C4BPA, TRIP6, VCAM1, GPRC5B, SH3YL1, GJA1, ZBTB38, PLK2, TLE1,
LUM, BBOX1, MAPK6, MYOZ2, MYH8, ATP6V1G1, RSAD2, MSRB1, STC1, NUP210, DIO2, HTATIP2, CSRP2, VLDLR, TFF3, BIN1, CEACAM8, RNF114, TNNT2, ASRGL1, MNAT1, DPP8, SERHL2, HACD1, SERPINI1,
COL4A2, ALCAM, FOLR1, AKR1C3, PDAP1, HMGA1, KLF4, MT1E, S100A12, EMCN, TPD52L1, MNDA, ACTN2, H2AC8, CXCL8, RUNX3, SORD, AQP3, PON2, GGT1, RAB5A, EMC3, RASGRP1, ABCA8, MINPP1

Decreased expression (250):
CTSZ, SPRED2, AEBP1, CDC20, EIF1AY, EIF5A, BMP4, PEG3, MGP, ABCC3, IQGAP2, DHRS2, SNX7, FBXO11, CD9, HS2ST1, SCG5, ABAT, FCGBP, BST2, ID3, RBM34, ADGRG2, RCBTB2, ITM2C,
LEF1, RARRES2, KRT19, DLK1, POLR2D, HNRNPA0, COLEC12, LMNB1, THAP11, APOH, MAL, BGN, NSG1, SORL1, LYZ, TXLNA, AFP, MXRA5, STON1, DNTT, AURKB, CAMK2N1, LTBP1, FERMT1, FADS1,
PRKCA, NMU, KDM5D, SLC7A7, TAX1BP3, ALB, NDN, CLTB, PHLDA1, IL1R1, GAPDH, SC5D, IGFBP1, GPX3, NUCKS1, SSBP2, EPHX2, RTN1, F3, LAMB1, MATN2, THYN1, PRKD1, ETS1, SDHD,
NPTX2, BCHE, APOA2, ID1, APOA1, ADGRG6, ANPEP, LPAR6, ZFP36L1, NDC80, FBN2, TRAPPC4, KRT13, TMT1A, COL4A3, MTMR11, RNF38, PFN1, DDIT3, HOXC6, COL4A6, ARG2, TCEAL2, SNCA, APH1A,
ASGR2, ZNF232, VSIG4, FANCL, MARCKSL1, PDGFRA, H1-0, FHL1, BTK, AHSG, PTGIS, NVL, CTDSPL, DCHS1, AMIGO2, TADA2A, DZIP1, ZNF423, ALDH2, SH3TC1, EIF4A1, TUBB2B, CES1, KLF5, PRELP,
ZSCAN18, RAB20, CREB1, HMGN4, CA12, KANK2, IGFBP5, HAS2, MOXD1, MEIS2, RAPSN, NR2F1, ARID4A, SULT1A1, ACAT2, ARRB2, TNS3, TMEM14A, RNF130, MMP2, NAT1, GPSM2, FXYD6, NAV2, PSMF1,
ACD, LAPTM4A, PITX1, CHEK1, MNT, APOB, PXMP2, FHOD3, MMD, FXYD5, S100A2, PDPN, GPR183, KRT8, WASF1, PLA2G2A, MELK, CD52, FN1, UNC119B, DDR2, PBX1, SLC47A1, KRT15, FAM169A,
MYH10, CDKN1B, CDS2, PPT1, GGPS1, GLDC, ABCD3, HAMP, ZNF331, TMEM106C, EPS8L3, DHFR, ASGR1, SERINC5, ALDH3A2, TBL1X, C5AR1, NBL1, FABP1, ALDH1A2, ANXA6, IL10RB, CTNNB1, KLHL23, C1QB,
CLEC11A, CLEC7A, NOP56, SEPTIN10, CAPZB, MEN1, ADORA2B, DENND2B, LSM7, IL27RA, CRIP1, REEP1, HYOU1, PDE6D, NINL, DLGAP5, SRC, ARHGAP32, TMEM255A, CLIC1, EMP1, PCP4, LHFPL2, SUSD4, THAP9-AS1,
SRPX, NDRG1, CXADR, INAVA, ALDH9A1, ANKS1B, NKX3-1, GCHFR, C7, HDAC1, GLS, CD200, TTC19, ARSL, ADGRL2, KIF1A, ANG, RIPK4, ZNF266, TMEM51, PEG10, AOPEP, TFF2, TLN1, HMGB2
